3d TEO
Rattus norvegicus, Enrichr library TG GATES 2020

Set type: genes differentially expressed in rat or human cells and tissues after a compound
Resource: https://toxico.nibiohn.go.jp/english/

Genes (247):
Zfp367, Csrp1, AMD2, Slc16a12, Apoa4, Cyp2j3, Orai1, Tnfaip2, Phlda3, Kif23, Chic1, Slc13a4, Gsdmd, Mcpt1, Anxa1, Tle1, Dlgap5, Tacc3, Spink1, Neu2, Palm2akap2, B4galt2, Cenpk, Cdca5l1, Nr1d1,
Omd, Skil, Hyls1, Slc25a25, Xk, Aurka, C8h11orf65, Racgap1, Rbm33, Lbp, Col14a1, Herpud1, Rgs4, Gpcpd1, LOC100911506, Col1a2, Mest, Nusap1, Hmmr, Cidea, Cyp26a1, Osbpl11, RT1-Da, Flcn, Rapgef4,
Slc22a5, Noct, LOC100910424, Slc13a3, Sltm, Cyp4a1, Fabp5, Acsl4, Serpina7, Tnxb, LOC102546992, Clec14a, Zfp189, Klf3, Mki67, Irs3, Luc7l1, Bcl6, Psat1, Mcm6, Ccnb2, Cxcl13, Dusp1, Vim, Kif11,
Arhgap11a, Sall1, Nrep, Cdkn3, Serpina5, Hdc, Nr1d2, Prc1, P4ha1, Ablim3, Emp1, Il33, Shcbp1, Top2a, Loxl2, Slc25a45, Acp3, LOC100910973, Sack1d, PLAC9A, Filip1l, Klhl21, Manba, Gucy2c, Bub1,
Lgals1, Spc25, LOC501038, Acy3, Kif20b, Glyat, Tspyl4, Pla1a, Myc, Extl1, Gucy1b2, Ccna2, Chd1l, Arrdc3, Hspa4l, Mgam, Adhfe1, Ssx2ip, Il6r, Cnksr3, Aurkb, LOC100909491, Irs2, Mpeg1, Nutf2,
Cdkn2c, Reg3b, Lrp3, H6pd, Ugt2b34l1, Adh4, Ces1d, Ifnar2, Tcf19, Mafb, Mybl1, Slc22a8, Dicer1, Otud1, Slc46a1, Arhgef26, Tk1, Aldh1a1, Aspm, Ccnb1, Cd74, Thrsp, Cxcl1, Ikzf5, Lcn2,
Slc27a5, ALDR5, Mylip, Pbk, Pptc7, Me1, LOC102555400, Ccdc117, Slc17a3, Nap1l3, Fkbp5, Ube2c, Atosa, Icam1, Nr1i3, Slc38a2, Hacl1, Tcp11l2, Hes1, Pla2g12a, Il1rn, Cxcl9, H2ax, Mmd2, Cenpf,
Pklr, Dnajb1, Col8a1, ZNF638, Hsd11b2, Cdca2, Col6a3, Aldh1b1, C2h4orf46, Fgf21, Chka, Ldhd, Wasl, Ube2t, Rgs16, Col1a1, P2ry2, Rcan1, Nuf2, Zfp292, Rhpn2, Sh3bp5, Vnn1, Cdca3, Hsd17b2,
Rhob, Naprt, Krt18, Cry1, Ect2, Nrbp2, Ech1, Cdk1, Irf9, Efna1, Jun, Rbsn, Inhbe, Atp1b1, Ppl, Rnf125, Igfbp2, Cd14, Fgl1, Cdc20, Fam111a, Mgp, Nudt4, Pclaf, Plk1,
Arhgef3, Slc34a2, Prox1, Rab30, Fasn, Klhl24, Pde4b, Brd10, Crybg2, Traf1, Dtx4, Acsm5, Aspg, Ccnd1, Scd, RT1-Ba, Sgk1, Lrrc42, Ociad2, Pttg1, Tsc22d1, Dennd2a
